Organism: Rattus norvegicus
Source: Enrichr library DrugMatrix
Set type: genes differentially expressed in rat or human cells and tissues after a compound
Resource: https://ntp.niehs.nih.gov/drugmatrix/

Up-regulated or higher (283):
Abcb11, Abcc2, Abcc6, Abhd14b, Abhd2, Acaa1b, Acads, Ace, Acox1, Acsl1, Adamtsl4, Adora3, Adtrp, Agpat2, Agt, Ahcy, Ak3, Akap4, Akr1c14, Akr1d1, Alad, Ang, Apcs, Apoa2, Apoa5,
Apoc1, Arf4, Arf5, Asgr2, Aspg, Atp5mc2, Azgp1, Banf1, Bcap31, Bri3, Bsg, C1qa, C2, C4bpa, C4bpb, Ca3, Calm2, Camk1, Canx, Capn15, Cbs, Cd63, Cdh1, Cdh17, Ceacam1,
Cebpa, Cenpi, Cept1, Ces1c, CES5, Cfi, Chst10, Clcn1, Cldn3, Clec4f, Clta, Cltc, Clu, Commd5, Comt, Copa, Cox5a, Cp, Cpq, Cpt2, Crot, Csad, Csrp1, Cth, Ctsc,
Cycs, Cyp2a2, Cyp2c22, Cyp2c6, Cyp2e1, Cyp3a18, Cyp3a23-3a1, Cyp4f6, Dapk1, Dcxr, Dgat2, Dhtkd1, Dio1, Dmgdh, Dohh, Dpyd, Dstn, Dusp7, Ebp, Ece1, Echs1, Eci3, Eef2, Ehhadh, Ei24,
Eif4a1, Ephx2, Faap24, Fahd1, Fbp1, Fgb, Fgfr2, Fkbp1a, Fmo5, Foxa3, Ftcd, Fth1, Furin, Fzd5, Gabarap, Gamt, Gc, Gck, Gclc, Gjb1, Glod5, Gne, Gpat4, Gstm1, Hadh,
Hal, Hao2, Herpud1, Hexa, Hmga2, Hmgcs1, Hp, Hpn, Hrg, Hsd17b12, Hsd17b2, Ibsp, Icam1, Id3, Il1rap, Inhbe, Isca2, Itgb1, Itih3, Pnp, Klkb1, Kti12, Kynu, Lamp2, Lamtor1,
Lcat, Lgals8, LOC120102456, Lrpprc, Lsr, Macrod1, Macroh2a1, Mal2, Maob, Map2k5, Mfn2, Mgat1, Mgat3, Mgat4b, Micos10, Mlycd, Mmp2, Mpst, Msmo1, Napa, Ndufb10, Nedd4l, Net1, Nherf1, Ninj1,
Nlgn2, Nlrp6, Nploc4, Nptxr, Nsdhl, Orm1, Osgin1, Pabir1, Papss1, Pcyt1a, Pdia3, Pdia4, Pdia5, Pdlim1, Pecr, Pgrmc1, Phb2, Pigr, Plbd2, Plg, Plpbp, Plrg1, Pon1, Pon2, Popdc2,
Ppfibp1, Ppif, Ppm1a, Ppp4r3a, Prelid1, Proc, Prph, Psma1, Psmc2, Psmd2, Rab11a, Rack1, Rad23b, Rapgef4, Rbp1, Rcl1, Retsat, Rfk, RGD1565889, Rmnd5a, Rnase4, Rpl10, Rps15, Rpsa, Sars1,
Sc5d, Scarb1, Scn4a, Sec11a, Sephs2, Serpina11, Serpina3c, Serpina3m, Serpina3n, Serpind1, Serping1, Sert1, Slc10a1, Slc16a1, Slc25a3, Slc27a2, Slc2a2, Slc31a1, Slc3a2, Slc6a13, Slc6a18, Smad5, Smpd1, Snrnp25, Snx3,
Snx5, Srm, Stat3, Stmp1, Sult1a1, SULT1C1, Sult1e1, Sult2a1, Sult2a2, Swi5, Tacr1, Tcp1, Tfg, Tgm2, Tm4sf4, Tmed2, Tmem248, Tmem97, Tnf, Tpp1, Tprg1l, Tpsb2, Tpt1, Tram1, Tst,
Txnip, Ugt2b15, Ung, Uso1, Vps51, Vtn, Wsb2, Yme1l1

Down-regulated or lower (317):
Clpx, Prodh2, Ndufa3, Trnt1, Mtch2, Gys2, Sod2, Enpp3, Emc3, Mpc1, Ccl6, Cuta, Psma6, Rps19, Txn1, Ndufv2, Fam162a, Itpa, Apoa1, Psmb3, Rps5, Sub1, Wfdc2, Chchd3, Pah,
Rarres2, Cd14, Ppa1, Plau, Sirt5, Ldhd, Serp1, Rrp7a, Rpl18, Lamtor2, Gda, Mcee, Adipor2, Arhgef19, Serpini2, Hspa5, Aifm1, Prdx2, Gsta3, Pgap6, Mrps11, Bckdhb, Gspt1, Bach1, Pacc1,
Tyrobp, Mrps35, Samm50, Anapc11, Nme2, Crem, Diaph1, Cyp7a1, Lamp1, Cd302, Alb, Tmem218, Ddc, Fetub, Atp5mf, Decr1, Plpp3, Tspan31, Kank1, Ghdc, Stmn1, Scp2, Snw1, Mgmt, Mrps5,
Erp29, C18h18orf32, Atp5pb, Prodh1, RT1-Da, Gsta2, Gchfr, Bola1, Tmem254, Osbpl9, Cdc50a, Tbca, Hnrnpk, Slc25a25, Lmbrd1, Acadl, Mrpl9, Ltbp4, Lypla1, Lhpp, Hmgn1, Tmem176a, Slc19a2, Uox, RGD1564906,
RGD1561181, Ttn, Aif1, Stac3, Wbp2, Stt3b, Rps6, Pmpca, Dpys, Afg3l2, Parp16, Bkgd, Park7, Rps20, LOC685548, Pmvk, Etf1, Serf2, Rps8, Rpl21, Fmo1, Spp2, Acadvl, Atp5f1a, Mif,
Vamp4, Mrpl21, Serpina10, Ldhal1, Rps11, Kdelr2, Ndufb8, Rps10, Mrpl16, Bnip3l, Ndufs2, Gemin6, Rpl23, Sdhb, Ankrd13c, Ptgr1, Mtarc2, Chmp5, Pnrc1, Acat1, Aadac, Ivd, Ccdc47, Gnb1, Rpl35a,
Fcna, Rpl12, Pfkfb1, Cd74, Atp5po, Msrb1, Mrps23, Baat, Shmt2, HSD3B, Psme1, Cavin3, C9, Pgcka1, Atp5f1d, Ccs, Ceacam9, Fkbp11, Dnajc15, Pccb, Fam98a, Psmb10, Marchf6, Lamtor4, Cyp1a2,
Mbl1, LOC120101643, C5h1orf210, Abi1, Akr7a3, Uqcrh, Tln2, Mrpl32, Acsl4, Rnls, Ugdh, Pxmp2, Trap1, Apoe, Ndufb11, Tubb4b, Rps3a, Lias, Abhd8, Ctsf, Tmem50a, Wbp1l, Slc37a4, Mrps14, Sec11c,
Mxd4, Rpl10a, Ldha, Dnajc9, RGD1565157, Zfp354a, Cideb, Rpl39, Tmed9, St3gal6, Cmpk1, Nr1h3, Tsku, Mrps7, Rps17, Psma4, Nrep, Itih4, Urah, Egfr, Ugp2, Inmt, Pfdn5, Gbe1, Tbce,
Sdf4, Tmem205, Nfib, Atp5mc3, P4hb, Hprt1, Adhfe1, Baz1b, Katnbl1, Skap2, Cmbl, Itm2c, Esd, Asic3, Fasn, Serbp1, Nupr1, Selenop, Rbbp7, Ubl3, Grhpr, Ndufa5, Xpo7, Sdf2l1, G6pc1,
Naxe, Tsc22d1, Cdc42, Cbr4, Dpagt1, Washc3, Nipsnap1, Pck1, Reln, Kcna2, Acox2, Cdkn1a, Acp2, Acly, Trappc1, Ran, Rnf128, Manf, Tmem256, G0s2, Ssx2ip, Tmbim6, Mdh2, Mrpl28, Atp6ap2,
Ndufb5, Selenof, Immt, Gckr, Creld1, Prkd3, Atp5f1c, Dctpp1, Mrps33, Vps29, Uqcrc2, Timm8a1, Echdc1, Ndufb7, Rpl32, Selenoh, Gnmt, Fads2, Tm9sf2, Sar1b, Mgst1, Dusp11, Carhsp1, Rbis, Prdx1,
Cela1, Cox7a2l, Atp5mc1, Pemt, Acaa2, Nnt, Rpl6, Uqcc2, Mpnd, Ppp1r3c, C3, Insig2, Sod1, Adh1c, Khk, Mterf4, Auh

Gene list: Sotalol-2000 mg/kg in Water-Rat-Liver-1d
